# CPC006 PC3 24H-nsc 95397-10.0

Organism: Homo sapiens
Source: Enrichr library LINCS L1000 Chem Pert
Set type: genes differentially expressed after treatment with a drug or compound
Resource: https://clue.io/

Up-regulated or higher (35):
KLHL26, GFPT1, CHN2, AKAP13, SNHG20, CDC14B, DUSP1, HIC2, ARID1A, C2orf68, SOS2, HNRNPH3, ARF6, LOC220594, CALCRL, ZNF451, TBC1D13, ERGIC3, ATP6V0A1, PPP1R17, BNC2, ATF1, RANBP9, AMDHD2, CFLAR,
FUT1, C2CD5, IGHM, NPRL3, CACNB2, ZNF821, CEP97, JUN, HLA-F-AS1, ASMT

Down-regulated or lower (14):
- GAPDH (glyceraldehyde-3-phosphate dehydrogenase)
- BNIP3 (BCL2 interacting protein 3)
- NPHP4 (nephrocystin 4)
- IRF5 (interferon regulatory factor 5)
- MFNG (MFNG O-fucosylpeptide 3-beta-N-acetylglucosaminyltransferase)
- YJU2 (YJU2 splicing factor homolog)
- DUT (deoxyuridine triphosphatase)
- AURKA (aurora kinase A)
- LOC100505650
- PLD1 (phospholipase D1)
- ARHGAP25 (Rho GTPase activating protein 25)
- HCG4 (HLA complex group 4)
- CHD8 (chromodomain helicase DNA binding protein 8)
- AOX1 (aldehyde oxidase 1)
